Runx1 (DataSet_11_114)
Mus musculus, KnockTF

Method: differential expression after knockdown or knockout of a transcription factor or cofactor; direction is not given

Most changed genes, in the source's order (500):
Serpinb9g, Ceacam9, Prl7a1, Prl4a1, Adm, Prl3d1, Lgals3, Pf4, Ldoc1, Procr, Prl6a1, Prl5a1, Krt19, Serpinb6b, Adcy7, Krt7, Gjb5, Rhox9, Scin, Thbd, Plac1, Trpv2, Gjb3, Rhox6, Serpine1,
Prl2a1, Tpbpa, Lgals9, Exoc3l4, Hspb1, AU018091, Ascl2, Sertad4b, Entpd1, Itgb3, Srgn, Sbsn, Cts7, Ppbp, Sct, Tex19.1, Fasl, S100a6, Cyp17a1, Fos, Plac8, Mpo, Ctss, Ier3, Cts8,
Cdh5, Serpinb9b, Serpinb9c, Fstl3, Cmklr2, 1700110I01Rik, Gm9, Cyp11a1, Spn, Lama1, Apobr, Tfpi, Mfsd2a, Sult1e1, Ada, Il2rg, Capg, Liph, Irs3, Star, Sfmbt2, Mmp9, Nfkbiz, Arhgdib, Serpinb9,
Fgfbp1, Chdh, Kcnk6, Otx2, Anxa4, Lyz1, Tinagl1, Vgll3, Upp1, Pou5f1, Tubb1, Gata3, AI661453, Gsn, Anxa1, Lipg, Ndrg1, Cd9, Tmem40, Smpdl3b, Serpinb9d, Nid1, Elf5, Hs3st1, Lyve1,
Zfp667, F3, Nepn, Esam, Tgm1, Tgm2, Zfp42, Tnfrsf9, Tfap2c, Oas1a, Abhd6, Fabp3, Myd88, Ptpre, Hsd17b2, Mt2, Slc44a4, Was, Adam8, Sin3b, Satb2, Pthlh, S100a16, Gata2, Plec,
Litaf, Atp10a, Peg10, Prl7c1, Ermap, Kcnn4, Nfe2, Sdc1, Tmem54, Pltp, Pik3cb, Fdx1, Sema7a, Rgcc, Mpzl2, Afap1l2, Ca2, Myadm, Plek, Nlrx1, Lgals1, Hspa1b, Ptger3, Stag3, Fam89a,
Csf1r, Klf1, Scarb1, Slco4a1, Satb1, Olr1, Cep164, Elf3, Slc30a2, Dnmt3l, Ecm1, Steap3, Hand1, Hspb8, Coro1a, Pparg, Vasp, Ifi35, Mageb16, Prkch, Fosl1, Vstm5, Prl7d1, Mbnl3, Vwf,
Nav3, Zic3, Fhod1, Tmbim1, Syngr2, S100a8, Fxyd5, Stk10, Slc7a1, Tpm2, 2900026A02Rik, Tnfaip2, Cep135, Xist, Tram2, Efs, Tdo2, Neat1, Ldlrap1, Anxa2, Derl3, Kif26a, Slc7a5, Hoxa1, Kctd17,
Cldn13, Tspan6, Prl8a9, Pdlim2, Ets2, Efhd2, Pepf, Tfr2, Eps8l2, Errfi1, Tmcc3, Depdc7, Fgf15, Slc2a2, Smim1, Grem2, Alad, Galnt12, Ell2, Asns, Homer2, Agrp, Fabp2, Grhl1, Hapln1,
Frk, C1qc, Pfn1, Ptgis, Pnma5, Prap1, Zc4h2, Arhgef6, Hmgn5, Piwil2, Prss8, Itga7, Xylb, Maff, Alas1, Trap1a, B3gnt2, Zfp711, Pcdh12, Lamb1, Btk, Mgat4a, F13a1, Dcn, Hmox1,
AI467606, Bhlhe40, Epas1, Icam4, Adamts4, Myb, Flnb, Cda, Fcrl2, Dnase1l3, Pigp, Aass, Tor4a, Cth, Htra1, Dock9, Prr13, Slc44a2, Mgll, Ube2q2, Crispld2, Mpeg1, Amph, 2310030G06Rik, Ldlr,
Myh9, Plk3, Slc39a14, Bmp5, Blvrb, Slc16a6, Tmem47, Acp5, Slco4c1, Cdkn1c, Hesx1, Esrp2, Lamc1, Oc90, Ms4a4d, Ampd2, Myc, Sgpp2, Crim1, Atp2c2, Specc1, Tspan12, Spred1, Sack1f, Wipf3,
Col4a2, Als2cl, Vstm4, Nucb2, Sgpp1, Ppp1r13b, P4ha2, Foxd4, Ydjc, Irs4, Sema4d, Tyrobp, Sp8, Bcor, Mrap, Sri, Top1mt, Tceal8, Irx4, Zfp58, Col4a1, Myof, Dmkn, Igsf8, Igsf5,
Sgk1, Gm2a, Cdcp1, Nppb, Has2, Eef2k, Klf4, Pmp22, Pdia2, Ca3, 9230102K24Rik, Baiap2l1, Klhl22, Zfp760, Dppa5a, Slc6a2, Ralgds, Batf3, Wls, Zfp799, Ncf1, Cbx4, Ankrd33b, Slc4a1, Ttll12,
Mgat5, AA414768, Lyz2, Fam199x, Lin28a, Ikzf1, Zbtb10, Tap2, Myo1c, Gpm6a, Rhob, Manea, Fgg, Acsl5, Cd47, Rhag, Arhgap9, Tspo, Chrdl2, Dgkd, Wscd2, Prune2, Plin2, Ate1, Mvp,
Mfsd2b, Fap, Dsp, Micall2, Myl7, Bmp8b, Parp4, Dusp9, Slc25a37, Lum, Ift70a1, Sh3bgrl, Etv2, Necap2, Hook1, Fbxo15, Arhgap22, Gp9, Hba-x, Bag3, Anxa5, Rapgef3, Cebpb, Lemd1, Fdxr,
Ca14, Celsr1, Ccrl2, Gbx2, Eras, Tagln2, Slc16a9, Pfkp, Htatip2, Ifit2, Crabp2, Lrrc19, Grb2, Ostf1, Abcc1, Prl8a2, Zswim1, A4galt, Fes, Tdrd7, Mcoln3, B3gnt5, Socs3, Paqr4, Tnfaip8l1,
Tmem45a, Itga2b, Fabp7, Rab39b, Gab1, Arg1, Gata1, Dhdh, Blvra, Tmc6, Abhd3, Piezo1, 1110059E24Rik, Psap, Mapkapk3, Cln6, Sympk, Slc7a9, Lin7a, Hk1, Tacstd2, Spns2, Sipa1l2, Hic1, Myo1d,
Fhdc1, Ankrd1, Sdf2l1, Ly86, 2610528J11Rik, Tubb6, Dpp4, Irx2, Ddx3y, Tfec, Dock5, Hmga2-ps1, Gale, Aadat, Junb, Tceal1, Slc14a1, Syngr1, C3, Sgk3, Fbxo2, Tbrg1, Impa2, Ctdspl, Kif1c,
Pde4dip, Nup210, Rhd, Smlr1, Tnfrsf1b, Snx9, Isl1, Tnrc18, Serpini1, Clec1a, Nckap1l, Laptm5, Sap30l, Pprc1, Rgs10, Smagp, Tead4, Dram2, Apoa2, Fbp2, Plcd3, Gadd45b, Kel, Zfp229, Tnk2
